naphazoline-1966
Homo sapiens, Harmonizome dataset CMAP Signatures of Differentially Expressed Genes for Small Molecules

Set type: small molecule perturbation
Association: gene-small molecule associations by differential expression of gene following small molecule perturbation
Measurement: gene expression by microarray

Increased expression (99):
TNFAIP1, S100A6, SEMA4F, NCOA3, RAD54B, WDR13, L2HGDH, LILRB3, AXIN1, SP100, DUSP2, IGKV1D-13, SFI1, CDK10, SLC22A7, PARP16, MAN1B1, ARIH2, TOLLIP, RHOT2, POLD4, RAD17, FURIN, PIP4K2B, ANKRD12,
HMMR, RAD54L2, GRK2, PELI1, BATF, CWF19L1, PDCD4, OR10J1, SLC8B1, SEC31B, LILRB1, PLEK2, EHD1, RBM34, PIK3C2B, FUT8, MACIR, PRKAA1, ZKSCAN5, DYNC2LI1, ITSN1, PKD1, HNRNPD, INPP1, SPTLC1,
SUGP1, STAP2, E2F1, WAS, TYR, AQP9, GTF2H3, CEP63, SH2D1A, SMAD6, BMP7, CDK9, CYLD, NBR1, TAF12, MNS1, PATZ1, NRBP1, PLEC, GPSM2, RPS6KA5, FANCF, PSG3, DNAJC1, CKB,
CS, RBM10, MRNIP, PCSK7, NBEAL2, ICAM1, GTF3C1, GIMAP5, ARHGAP4, PPM1A, TFE3, ZNF44, ZNF804A, RNASE3, CLEC11A, CHAF1B, PPP2R1B, SKAP2, PACC1, WHR1, H2AC25, ZNF35, HPS1, SLC29A3

Decreased expression (99):
- ABHD3 (abhydrolase domain containing 3, phospholipase)
- ABL1 (ABL proto-oncogene 1, non-receptor tyrosine kinase)
- ACADM (acyl-CoA dehydrogenase medium chain)
- ADRB2 (adrenoceptor beta 2)
- AGPAT5 (1-acylglycerol-3-phosphate O-acyltransferase 5)
- AHR (aryl hydrocarbon receptor)
- ARID3A (AT-rich interaction domain 3A)
- BBC3 (BCL2 binding component 3)
- BCORL1 (BCL6 corepressor like 1)
- CCDC51 (coiled-coil domain containing 51)
- CCNA1 (cyclin A1)
- CHORDC1 (cysteine and histidine rich domain containing 1)
- CHST5 (carbohydrate sulfotransferase 5)
- CLDN15 (claudin 15)
- CLEC16A (C-type lectin domain containing 16A)
- CSGALNACT2 (chondroitin sulfate N-acetylgalactosaminyltransferase 2)
- CTR9 (CTR9 component of Paf1/RNA polymerase II complex)
- DHDDS (dehydrodolichyl diphosphate synthase subunit)
- FAM114A2 (family with sequence similarity 114 member A2)
- FCHSD2 (FCH and double SH3 domains 2)
- FGF4 (fibroblast growth factor 4)
- FPGS (folylpolyglutamate synthase)
- GATB (glutamyl-tRNA amidotransferase subunit B)
- GATC (glutamyl-tRNA amidotransferase subunit C)
- GDI1 (GDP dissociation inhibitor 1)
- GIT1 (GIT ArfGAP 1)
- GJD2 (gap junction protein delta 2)
- GMCL1 (germ cell-less 1, spermatogenesis associated)
- GPN3 (GPN-loop GTPase 3)
- GSR (glutathione-disulfide reductase)
- GUSBP3 (GUSB pseudogene 3)
- H1-4 (H1.4 linker histone, cluster member)
- HDAC9 (histone deacetylase 9)
- HEATR3 (HEAT repeat containing 3)
- HIRA (histone cell cycle regulator)
- INO80D (INO80 complex subunit D)
- KIAA0894
- KRI1 (KRI1 homolog)
- LGALS9 (galectin 9)
- LGR4 (leucine rich repeat containing G protein-coupled receptor 4)
- MED23 (mediator complex subunit 23)
- MEPCE (methylphosphate capping enzyme)
- MTR (5-methyltetrahydrofolate-homocysteine methyltransferase)
- MYO5C (myosin VC)
- MYO9A (myosin IXA)
- NAA50 (N-alpha-acetyltransferase 50, NatE catalytic subunit)
- NIP7 (nucleolar pre-rRNA processing protein NIP7)
- NOL12 (nucleolar protein 12)
- NTHL1 (nth like DNA glycosylase 1)
- OGFRL1 (opioid growth factor receptor like 1)
- PARG (poly(ADP-ribose) glycohydrolase)
- PIK3C2A (phosphatidylinositol-4-phosphate 3-kinase catalytic subunit type 2 alpha)
- PIM2 (Pim-2 proto-oncogene, serine/threonine kinase)
- PIN1 (peptidylprolyl cis/trans isomerase, NIMA-interacting 1)
- PMM2 (phosphomannomutase 2)
- PNPO (pyridoxamine 5'-phosphate oxidase)
- POP1 (POP1 ribonuclease P/MRP subunit)
- POU2F1 (POU class 2 homeobox 1)
- PPP1R14D (protein phosphatase 1 regulatory inhibitor subunit 14D)
- PRELID3B (PRELI domain containing 3B)
- RAPGEF6 (Rap guanine nucleotide exchange factor 6)
- RECQL4 (RecQ like helicase 4)
- RNF122 (ring finger protein 122)
- RPAP1 (RNA polymerase II associated protein 1)
- RPP38 (ribonuclease P/MRP subunit p38)
- RPUSD2 (RNA pseudouridine synthase domain containing 2)
- RRP1 (ribosomal RNA processing 1)
- SCML2 (Scm polycomb group protein like 2)
- SECISBP2 (SECIS binding protein 2)
- SELP (selectin P)
- SH3GL1 (SH3 domain containing GRB2 like 1, endophilin A2)
- SLC19A2 (solute carrier family 19 member 2)
- SLC25A15 (solute carrier family 25 member 15)
- SLC29A2 (solute carrier family 29 member 2)
- SLC7A7 (solute carrier family 7 member 7)
- SLPI (secretory leukocyte peptidase inhibitor)
- SMARCAL1 (SNF2 related chromatin remodeling annealing helicase 1)
- SNX15 (sorting nexin 15)
- SP3 (Sp3 transcription factor)
- SREBF1 (sterol regulatory element binding transcription factor 1)
- STAC (SH3 and cysteine rich domain)
- SUPT5H (SPT5 homolog, DSIF elongation factor subunit)
- TAC3 (tachykinin precursor 3)
- TBCCD1 (TBCC domain containing 1)
- TCTN2 (tectonic family member 2)
- TFB2M (transcription factor B2, mitochondrial)
- TGFBRAP1 (transforming growth factor beta receptor associated protein 1)
- TMA16 (translation machinery associated 16 homolog)
- TMBIM4 (transmembrane BAX inhibitor motif containing 4)
- TMEM184C (transmembrane protein 184C)
- TMEM267 (transmembrane protein 267)
- TOB1 (transducer of ERBB2, 1)
- TUBA3C (tubulin alpha 3c)
- UBE2O (ubiquitin conjugating enzyme E2 O)
- UGGT2 (UDP-glucose glycoprotein glucosyltransferase 2)
- VPS35L (VPS35 endosomal protein sorting factor like)
- VPS8 (VPS8 subunit of CORVET complex)
- ZDHHC7 (zDHHC palmitoyltransferase 7)
- ZNF721 (zinc finger protein 721)
